Organism: Homo sapiens
Source: Harmonizome dataset LINCS L1000 CMAP CRISPR Knockout Consensus Signatures
Set type: gene perturbation
Association: gene-gene associations by differential expression of gene A following perturbation of gene B
Measurement: gene expression by L1000 assay

Increased expression (250):
PCNA, CA2, IFI44L, PEG3, KLF6, RPS4Y1, GCH1, CXCL10, GRAMD2B, ATF3, KRT23, SLC16A1, GABRP, F2RL1, CALML5, RGCC, IFIH1, EREG, STK10, DSP, AK4, TAGLN2, DDX60, GAL, ANXA3,
IVNS1ABP, THBS2, LITAF, HERC6, ISG15, ADM, SOD2, HSPA2, TMEM230, SPINK1, HPRT1, IFI44, ARPP19, YBX3, FRS2, FDX1, TUBB2A, NPIPB3, PCLAF, PPP1R15A, EMP1, KLF4, IFITM3, USP18, MAFF,
LGALS4, MX1, CLDND1, COL11A1, SNRPB, GBP1, ADAM10, SNAI2, OAS3, IQGAP2, OPTN, CLDN7, RIOK3, GTPBP8, CCNB1IP1, SPATS2L, SLC4A4, MYL12A, ACKR3, PSG5, NEDD9, CYB5A, CASP7, CDC42, TARBP1,
DUSP2, ELOC, SDC2, MPZL2, XAF1, HPS5, MME, PHLDA2, RSL24D1, FKBP11, CHMP1B, BAMBI, CITED2, TRIB3, CLDN4, OAS2, GRB7, RIGI, ESRP1, CXADR, TRIM22, ASPN, MPHOSPH8, MX2, OASL,
LRRC1, ATP5F1C, DUT, EGR3, HSPE1, ARL14, TFRC, PDZD2, RSAD2, PAWR, CHMP5, EGR1, ISG20, PFKP, IFI27, TYMS, AKAP12, ADAMTS5, MCM2, HSD17B2, FZD5, ACTG2, GDI2, TNFRSF12A, TANK,
SERPINB2, SP110, CSTA, S100A10, RPS14P3, GPR87, DSE, KLF9, NNT, DAPK1, THBS1, BMAL2, NVL, PBX3, REEP5, RAB11FIP1, COPS2, IFITM1, APOBEC3G, CLEC2B, NOP56, PYCARD, PKP2, COMP, DCLRE1C,
ZNF277, CD52, CTNNA1, MCL1, PRPF18, IRF1, HBEGF, PPA1, USP9Y, IMPA1, PRSS12, CD164, MYL12B, LY6D, FBN1, ASS1, TAOK3, F5, LYST, VNN1, IFIT3, DIPK1A, VDAC1, NCK1, ZNF281,
POSTN, GPR88, MBL2, ELL2, ARID5B, ETNK1, ZKSCAN1, NPM1, YIPF5, CHIT1, NRBF2, ERAP2, CD69, IPO7, GREM1, CCNG1, CAMK2N1, TCP1, HACD3, DUSP14, DUSP1, NSFL1C, IRF7, MEG3, MYBPC1,
CD55, PDE4DIP, RSL1D1, NFE2L3, BTG3, GADD45A, DNM1L, TUBB2B, S100A2, PUF60, MARCHF3, PTGER4, GNA13, CLEC2D, MYO1B, EFEMP1, USP6NL, OSTF1, H2AZ1, SFRP4, JUNB, ERBIN, RPL14, GNPTAB, PLS3,
AQP5, EIF3M, ACTN1, VGLL3, TNFSF4, PTBP3, EGR2, SLC6A14, BEX3, HSPA6, FERMT1, MICA, AZIN1, PSIP1, HSD11B2, CSF1, CYP1A1, CUL1, MUC5AC, OAS1, PMAIP1, CXCL11, ZNF665, RIPK2, DNAJA1

Decreased expression (249):
SRGN, ZBTB18, AGR2, CXCL14, AKR1C3, GRIA2, TSPAN7, NNMT, AQP3, NEFH, AQP1, APOD, TFF3, GNG11, ESR1, LGALS1, IGFBP5, TFPI2, CHGB, NSDHL, TYROBP, SNAP25, CD320, TBC1D9, IGFBP4,
KCNK3, ZNF185, CHN2, NRCAM, AKR1C1, IRS1, UCP2, TPSAB1, CIAPIN1, SLC25A46, S100A6, TGFBI, TGM2, MAP7, SLC47A1, SERPINA1, CPB1, CACNA2D2, AKAP7, TFF1, BCAT2, NPY1R, SMYD3, CST3, TIMP1,
PCSK1, OLFM4, FLRT3, FASN, FCER1G, ALOX5, LAMP1, PSMD2, LOC283683, QPCT, SRPX, MSLN, PKP4, IGF1, TNS1, PCCA, CYBA, MEF2C, IRAK1, SSX2IP, GSTP1, ASRGL1, KCNJ16, RERE, TM4SF1,
AKR1C2, ADIRF, CADPS2, NDNF, NR2F1, SLC25A15, TXNDC9, AKR7A2, ACKR1, MAZ, ABCA3, TSPAN13, FADS1, DHCR24, FARP1, BASP1, MALL, GPX3, C1QB, RAI2, PCP4, DACH1, AIFM1, PTGDS, CES1,
CLU, DDX10, NFIB, MS4A6A, SCGN, HMGB3, SEZ6L2, OS9, COL4A5, LEF1, ZNF532, ERBB2, ST18, NME4, GALC, CCL21, COL6A3, FLOT2, ASAH1, SCGB2A2, LRP8, CSGALNACT1, PDZK1, LY86, GSTM3,
VWF, RAB8A, PDLIM3, BGN, GPD1L, EMP3, SLA, PPP2R5A, NAV3, PDE4D, MGP, KCND3, LRP2, GLUD1, PLK1, FGFR3, CTSZ, ALDH1A2, CD93, RAMP3, G6PD, XIC, ID4, ARMCX6, PBX1,
CCNB2, DES, PARP2, LPCAT1, LMO2, CHMP4A, MAP3K5, CCL18, DCLK1, CEACAM6, CPVL, SORD, ELAPOR1, CLDN5, STC1, SGCG, TSPYL5, LYRM1, SEL1L3, IGFBP6, ICAM2, ADAMTS1, ID1, PGD, MAGEA3,
G0S2, GNG12, NPRL2, OLFM1, MFHAS1, TOR3A, BUD23, CASP10, NEK2, SIDT2, ATP6AP1, CX3CR1, POLD2, ADCY1, SYNGR2, SUB1, NMU, FAM50A, NUP85, SCGB1D2, PTP4A3, DPY19L1, STXBP2, ELK3, SLC24A3,
APLP2, ADGRF5, FBLN1, TGFB1I1, CRISPLD2, DNASE1L3, ENTPD4, EDNRA, FRZB, BNIP3, SCD, SLC16A6, PTPRN2, CD302, GALNT7, HNRNPH2, CCNF, MGLL, DNAJC12, NUCB1, LAMA5, CBX5, PARM1, CANT1, ZBTB16,
IGFBP2, A2M, MPRIP, ACTR1A, GUSB, ABCB1, PDGFD, CLGN, YKT6, TRAPPC3, CFB, DPYSL3, SETBP1, BAZ1B, CTSW, IL2RG, SLPI, TECR, ICMT, CHRDL1, SPAG5, SERPINB6, NINJ2, TTC19

Gene list: KCNC4
potassium channel, voltage gated Shaw related subfamily C, member 4. The Shaker gene family of Drosophila encodes components of voltage-gated potassium channels and is comprised of four subfamilies. Based on sequence similarity, this gene is similar to the Shaw subfamily. The protein encoded by this gene belongs to the delayed rectifier class of channel proteins and is an integral membrane protein that mediates the voltage-dependent potassium ion permeability of excitable membranes. It generates atypical voltage-dependent transient current that may be important for neuronal excitability. Multiple transcript variants have been found for this gene. [provided by RefSeq, Jul 2010] (NCBI Entrez Gene Database, 3749)
Link: https://ncbi.nlm.nih.gov/gene/3749
